Gene set: CPC006 A549 6H-akt inhibitor x-24.0
Species: Homo sapiens
Database: Enrichr library LINCS L1000 Chem Pert
Set type: genes differentially expressed after treatment with a drug or compound
Resource: https://clue.io/

Up-regulated or higher (21):
A4GALT ADH5 ALPK1 CDK4 CIZ1 CLTA DOCK6 IL6ST KCND3 KLHL20 METTL4 NOC2L NOLC1 NOTCH1 NPDC1 PROS1 PTK2B PTPN22 RPAP1 STK10 TJAP1

Down-regulated or lower (42):
XBP1, ZNRF4, PTMA, KNL1, DICER1, BLNK, BLOC1S1, ZNF821, CLDN7, EHD1, ZNF84, ASGR2, GAS8-AS1, ZSCAN12, SYK, ARF6, BTBD3, ARID5B, AOX1, ZP2, ZNHIT1, TFPI, NPM1, CMPK1, ITGA2B,
ATP2B2, ZNF839, AQP1, PPP2R5D, LHCGR, ZRSR2, PLXND1, ZNF93, DCUN1D4, HESX1, POLR1HASP, PHKB, GNL3L, DMWD, KLHL26, IPO7, CTRB2
